Gene list: Resveratrol_MIA PaCa-2
Species: Homo sapiens
Database: Harmonizome dataset Tahoe Therapeutics Tahoe 100M Perturbation Atlas
Description: Resveratrol perturbation in MIA PaCa-2 cell line (Tahoe Therapeutics)
Set type: drug perturbation
Association: gene-drug perturbation associations by differential expression of gene following drug perturbation
Measurement: gene expression by RNA-seq

Increased expression (100):
CAPRIN2, DST, FMNL2, ZDHHC14, MT1X, NFAT5, RPS12, PTPN12, PSD3, IMMP2L, TSC22D1, FTL, RPL12, HSPA9, GPRC5A, ZFP36L1, RPS6, TXNIP, KMT2E, POTEF, PLEKHA4, IL1RAPL1, SERPINA3, RUNX1, RPL35A,
BCAR3, RAB27B, OSBPL8, DNER, VMP1, SDK1, ANGPTL4, SRPK2, PCBP2, SERPINE1, WSB1, DDX41, EIF4A2, CADM2, PCDH1, RPL36, MLLT10, TPT1, CCNL1, RPL27, RBM39, DDIT4, EEF1G, RPS19, HMGA1,
PTP4A2, RPS17, RPS3, MARK3, RAB7A, VEGFA, RPL23, RPS27, RPS23, RAPH1, ERO1A, MT2A, CCNY, FOSL1, PRKCE, ZNF292, AMBRA1, NFKBIA, PIAS2, SLK, FNBP1L, SETD5, WDR27, NPEPPS, KLF6,
RNF145, RPL31, DNAH14, RPL3, MAP4K5, GARS1, MATR3, RPL26, TGM2, QKI, RPLP1, HLA-A, RPS8, ERRFI1, EREG, ZNF326, MGAT5, RIOK3, AGTPBP1, BRD2, CSMD3, ADAM17, PACS1, PDK3, SRSF11

Decreased expression (100):
- GAPDH (glyceraldehyde-3-phosphate dehydrogenase)
- TXNRD1 (thioredoxin reductase 1)
- HSP90B1 (heat shock protein 90 beta family member 1)
- TM4SF1 (transmembrane 4 L six family member 1)
- SCD (stearoyl-CoA desaturase)
- LOC112694756 (uncharaterized LOC112694756)
- WARS1 (tryptophanyl-tRNA synthetase 1)
- SRGN (serglycin)
- ACTG1 (actin gamma 1)
- EHBP1 (EH domain binding protein 1)
- SLC4A7 (solute carrier family 4 member 7)
- PGK1 (phosphoglycerate kinase 1)
- VIM (vimentin)
- HDLBP (high density lipoprotein binding protein)
- PTMA (prothymosin alpha)
- DLG1 (discs large MAGUK scaffold protein 1)
- CD44 (CD44 molecule (IN blood group))
- STAT1 (signal transducer and activator of transcription 1)
- MKI67 (marker of proliferation Ki-67)
- CENPF (centromere protein F)
- CANX (calnexin)
- RIGI (RNA sensor RIG-I)
- ENO1 (enolase 1)
- PHLDB2 (pleckstrin homology like domain family B member 2)
- RAI1 (retinoic acid induced 1)
- SLC38A2 (solute carrier family 38 member 2)
- AHNAK (AHNAK nucleoprotein)
- TAS2R14 (taste 2 receptor member 14)
- KPNB1 (karyopherin subunit beta 1)
- DYNC1H1 (dynein cytoplasmic 1 heavy chain 1)
- SLCO1B3 (solute carrier organic anion transporter family member 1B3)
- GCLM (glutamate-cysteine ligase modifier subunit)
- ATRX (ATRX chromatin remodeler)
- GCNT2 (glucosaminyl (N-acetyl) transferase 2 (I blood group))
- ZNF217 (zinc finger protein 217)
- CSNK1A1 (casein kinase 1 alpha 1)
- ZMYND8 (zinc finger MYND-type containing 8)
- LDHA (lactate dehydrogenase A)
- P4HB (prolyl 4-hydroxylase subunit beta)
- PARP14 (poly(ADP-ribose) polymerase family member 14)
- SRGAP1 (SLIT-ROBO Rho GTPase activating protein 1)
- TMSB10 (thymosin beta 10)
- BPTF (bromodomain PHD finger transcription factor)
- SMC4 (structural maintenance of chromosomes 4)
- HLA-B (major histocompatibility complex, class I, B)
- SERPINB9 (serpin family B member 9)
- UACA (uveal autoantigen with coiled-coil domains and ankyrin repeats)
- IFIH1 (interferon induced with helicase C domain 1)
- OSMR (oncostatin M receptor)
- CAVIN1 (caveolae associated protein 1)
- ANLN (anillin, actin binding protein)
- RRBP1 (ribosome binding protein 1)
- SETX (senataxin)
- LOXL2 (lysyl oxidase like 2)
- TUBB (tubulin beta class I)
- SMCHD1 (structural maintenance of chromosomes flexible hinge domain containing 1)
- ANKRD11 (ankyrin repeat domain 11)
- USP34 (ubiquitin specific peptidase 34)
- POLR2A (RNA polymerase II subunit A)
- YEATS2 (YEATS domain containing 2)
- ANKIB1 (ankyrin repeat and IBR domain containing 1)
- DIAPH3 (diaphanous related formin 3)
- CAPN2 (calpain 2)
- SRRM2 (serine/arginine repetitive matrix 2)
- ARHGAP29 (Rho GTPase activating protein 29)
- LMAN1 (lectin, mannose binding 1)
- STAT3 (signal transducer and activator of transcription 3)
- AP2B1 (adaptor related protein complex 2 subunit beta 1)
- ZC3HAV1 (zinc finger CCCH-type containing, antiviral 1)
- ETNK1 (ethanolamine kinase 1)
- GOLGB1 (golgin B1)
- CEP170 (centrosomal protein 170)
- VCL (vinculin)
- ANXA1 (annexin A1)
- FBXO11 (F-box protein 11)
- MYO10 (myosin X)
- HJURP (Holliday junction recognition protein)
- IGF2BP3 (insulin like growth factor 2 mRNA binding protein 3)
- AFF4 (ALF transcription elongation factor 4)
- IFI6 (interferon alpha inducible protein 6)
- SLC16A3 (solute carrier family 16 member 3)
- HNRNPA2B1 (heterogeneous nuclear ribonucleoprotein A2/B1)
- KPNA4 (karyopherin subunit alpha 4)
- SCGB1D1 (secretoglobin family 1D member 1)
- ZBTB38 (zinc finger and BTB domain containing 38)
- ANXA2 (annexin A2)
- ANTXR2 (ANTXR cell adhesion molecule 2)
- NSD2 (nuclear receptor binding SET domain protein 2)
- ASAP2 (ArfGAP with SH3 domain, ankyrin repeat and PH domain 2)
- GNB1 (G protein subunit beta 1)
- RTN4 (reticulon 4)
- CALU (calumenin)
- TMSB4X (thymosin beta 4 X-linked)
- BRCA2 (BRCA2 DNA repair associated)
- ACTN4 (actinin alpha 4)
- AP3B1 (adaptor related protein complex 3 subunit beta 1)
- PRG2 (proteoglycan 2, pro eosinophil major basic protein)
- MACF1 (microtubule actin crosslinking factor 1)
- BRIP1 (BRCA1 interacting DNA helicase 1)
- EZR (ezrin)
